# 3d CBP

Organism: Rattus norvegicus
Source: Enrichr library TG GATES 2020
Set type: genes differentially expressed in rat or human cells and tissues after a compound
Resource: https://toxico.nibiohn.go.jp/english/

Genes (69):
- Lpin1 (lipin 1)
- Rgs16 (regulator of G-protein signaling 16)
- P2ry2 (purinergic receptor P2Y2)
- Herpud1 (homocysteine inducible ER protein with ubiquitin like domain 1)
- Rasgef1b (RasGEF domain family, member 1B)
- Nrip1 (nuclear receptor interacting protein 1)
- Igg-2a (gamma-2a immunoglobulin heavy chain)
- Hyls1 (HYLS1, centriolar and ciliogenesis associated)
- Irf1 (interferon regulatory factor 1)
- Il33 (interleukin 33)
- Tsc22d3 (TSC22 domain family, member 3)
- Slc1a3 (solute carrier family 1 member 3)
- Slc25a25 (solute carrier family 25 member 25)
- Zfp354a (zinc finger protein 354A)
- Tmt1b (thiol methyltransferase 1B)
- Elovl6 (ELOVL fatty acid elongase 6)
- Zfp317 (zinc finger protein 317)
- Tifa (TRAF-interacting protein with forkhead-associated domain)
- Proser2 (proline and serine rich 2)
- Fmo3 (flavin containing dimethylaniline monoxygenase 3)
- Nfil3 (nuclear factor, interleukin 3 regulated)
- Mfsd2a (MFSD2 lysolipid transporter A, lysophospholipid)
- Pdpk1 (3-phosphoinositide dependent protein kinase-1)
- Isyna1 (inositol-3-phosphate synthase 1)
- Cpt1a (carnitine palmitoyltransferase 1A)
- ZFP750
- Per2 (period circadian regulator 2)
- Arrdc3 (arrestin domain containing 3)
- Tat (tyrosine aminotransferase)
- Omd (osteomodulin)
- Grtp1 (growth hormone regulated TBC protein 1)
- Plk2 (polo-like kinase 2)
- Fam111a (FAM111 trypsin like peptidase A)
- Plin3 (perilipin 3)
- Nfe2l2 (NFE2 like bZIP transcription factor 2)
- Mettl2a (methyltransferase 2A, tRNA N3-cytidine)
- Fnip1 (folliculin interacting protein 1)
- Gpam (glycerol-3-phosphate acyltransferase, mitochondrial)
- Cstpp1 (centriolar satellite-associated tubulin polyglutamylase complex regulator 1)
- Angptl4 (angiopoietin-like 4)
- Irs3 (insulin receptor substrate 3)
- Klf3 (KLF transcription factor 3)
- Ip6k2 (inositol hexakisphosphate kinase 2)
- L3hypdh (trans-L-3-hydroxyproline dehydratase)
- Slc34a2 (solute carrier family 34 member 2)
- Uba5 (ubiquitin-like modifier activating enzyme 5)
- Rec114 (REC114 meiotic recombination protein)
- Scrn1 (secernin 1)
- Nr1d2 (nuclear receptor subfamily 1, group D, member 2)
- RT1-Ba (RT1 class II, locus Ba)
- Dio1 (iodothyronine deiodinase 1)
- Fzd4 (frizzled class receptor 4)
- Plaat3 (phospholipase A and acyltransferase 3)
- Pde4b (phosphodiesterase 4B)
- Nedd9 (neural precursor cell expressed, developmentally down-regulated 9)
- RGD1559600 (RGD1559600)
- Tom1l2 (target of myb1 like 2 membrane trafficking protein)
- Sh3bp5 (SH3-domain binding protein 5)
- Golm1 (golgi membrane protein 1)
- Dusp6 (dual specificity phosphatase 6)
- Hes6 (hes family bHLH transcription factor 6)
- Irf2bp2 (interferon regulatory factor 2 binding protein 2)
- Spring1 (SREBF pathway regulator in golgi 1)
- Il6r (interleukin 6 receptor)
- Nox4 (NADPH oxidase 4)
- RT1-Db1 (RT1 class II, locus Db1)
- Tob2 (transducer of ERBB2, 2)
- LOC102546992 (uncharacterized LOC102546992)
- Zfp68 (zinc finger protein 68)
